CPC006 WSUDLCL2 6H-wortmannin-10.0
Homo sapiens, Enrichr library LINCS L1000 Chem Pert

Set type: genes differentially expressed after treatment with a drug or compound
Resource: https://clue.io/

Up-regulated or higher (71):
HNF4A, FBXO9, DDR2, MIA2, ARID5B, TCP11L1, DDX4, TRAPPC3, DCLK1, DYNC1LI2, PDE4DIP, PIGH, NUCB2, CAST, CD300A, CCND2, ANKRD2, IFRD1, HUS1, NR0B2, ASCC3, HAT1, GOSR2, ARHGEF3, AQP8,
LAMB4, SLC26A1, CBLL1, FOXO3, NUDT7, G6PC2, FSCN1, SPICE1, CDHR1, ULK2, CEP68, CGREF1, HOXA2, ITPKA, FST, CLOCK, SYK, SPAG7, ENSA, IPO9, ODAD2, DENR, IER3, ERLIN1, CHAC1,
EPHX2, NR0B1, C5, CACTIN, FUBP1, PSMD10, BRWD1, FTSJ1, CLCA2, ITGB1BP1, AURKB, ALDH6A1, TGFB2, SMYD3, STUB1, CA14, TRIM13, ZNF512B, ABCD3, HCCS, KDR

Down-regulated or lower (82):
ABLIM1, ACAA1, ACOT7, ADCK2, AFM, AJAP1, AQP9, ARHGAP29, ARHGAP35, ARL1, ARPC2, ASAP3, ASMT, ATG9A, ATP6V0C, BCAT1, BNIP3, BRCA2, C2, C6orf62, CA12, CACYBP, CASP2, CCHCR1, CDC20,
CDK10, CENPC, CEP290, CFLAR, CHMP6, CLIC3, CLPTM1, COASY, COL4A3, CORIN, CPNE6, CPOX, CREB1, CREB3L1, CSTF1, CYP3A43, DAG1, DNAH9, DNAI2, DOC2B, DOHH, DPP6, DPY19L2P2, DSG2, EED,
EIF4EBP1, EML3, ESR1, FAM149B1, GART, GH1, GRAMD4, HADHB, HDAC6, HEMK1, HNRNPH2, HS3ST1, IFT74, IGFBP1, IGFBP2, ITPR1, LPGAT1, MACF1, NCK2, PDIA6, PIK3C3, RAD9A, RAP1GAP, RASGRF1, RXYLT1,
SPEN, TEDC2, TIMM9, ZSCAN18, ZSCAN2, ZSCAN5A, ZSWIM1
